BRD-K68535470_-666_MCF7_24.0_h_10.0_um
Homo sapiens, Harmonizome dataset LINCS L1000 CMAP Signatures of Differentially Expressed Genes for Small Molecules

Set type: small molecule perturbation
Association: gene-small molecule associations by differential expression of gene following small molecule perturbation
Measurement: gene expression by L1000 assay

Increased expression (62):
- AMIGO2 (adhesion molecule with Ig like domain 2)
- AZGP1 (alpha-2-glycoprotein 1, zinc-binding)
- CD14 (CD14 molecule)
- CD52 (CD52 molecule)
- CLIC3 (CLIC family member 3)
- CNOT4 (CCR4-NOT transcription complex subunit 4)
- COL11A1 (collagen type XI alpha 1 chain)
- COL5A2 (collagen type V alpha 2 chain)
- CPE (carboxypeptidase E)
- CRIP2 (cysteine rich protein 2)
- CTSZ (cathepsin Z)
- DCN (decorin)
- DDAH1 (dimethylarginine dimethylaminohydrolase 1)
- DPYSL3 (dihydropyrimidinase like 3)
- DST (dystonin)
- ELN (elastin)
- EMP1 (epithelial membrane protein 1)
- ENPP1 (ectonucleotide pyrophosphatase/phosphodiesterase 1)
- ENPP2 (ectonucleotide pyrophosphatase/phosphodiesterase 2)
- FAM107A (family with sequence similarity 107 member A)
- FBLN1 (fibulin 1)
- FGFR2 (fibroblast growth factor receptor 2)
- GLB1L2 (galactosidase beta 1 like 2)
- GPNMB (glycoprotein nmb)
- GREM1 (gremlin 1, DAN family BMP antagonist)
- H1-2 (H1.2 linker histone, cluster member)
- HBB (hemoglobin subunit beta)
- HOXB2 (homeobox B2)
- HPGD (15-hydroxyprostaglandin dehydrogenase)
- ID1 (inhibitor of DNA binding 1)
- INA (internexin neuronal intermediate filament protein alpha)
- INTS3 (integrator complex subunit 3)
- ITM2C (integral membrane protein 2C)
- KIAA0753 (KIAA0753)
- KRT19 (keratin 19)
- KRT20 (keratin 20)
- LMO3 (LIM domain only 3)
- MAOA (monoamine oxidase A)
- MFAP5 (microfibril associated protein 5)
- MMP12 (matrix metallopeptidase 12)
- POSTN (periostin)
- PTGIS (prostaglandin I2 synthase)
- RGS5 (regulator of G protein signaling 5)
- RNF128 (ring finger protein 128)
- S100P (S100 calcium binding protein P)
- SCGB2A1 (secretoglobin family 2A member 1)
- SCRG1 (stimulator of chondrogenesis 1)
- SLC26A2 (solute carrier family 26 member 2)
- SPOCK1 (SPARC (osteonectin), cwcv and kazal like domains proteoglycan 1)
- ST3GAL5 (ST3 beta-galactoside alpha-2,3-sialyltransferase 5)
- SULF1 (sulfatase 1)
- TCF7L2 (transcription factor 7 like 2)
- TF (transferrin)
- THBS2 (thrombospondin 2)
- THY1 (Thy-1 cell surface antigen)
- TIMP3 (TIMP metallopeptidase inhibitor 3)
- TMEM158 (transmembrane protein 158)
- TRAF3IP2 (TRAF3 interacting protein 2)
- TRIB3 (tribbles pseudokinase 3)
- TRIM2 (tripartite motif containing 2)
- ZEB1 (zinc finger E-box binding homeobox 1)
- ZMIZ1 (zinc finger MIZ-type containing 1)

Decreased expression (61):
- ARHGAP29 (Rho GTPase activating protein 29)
- ATF1 (activating transcription factor 1)
- ATMIN (ATM interactor)
- BMI1 (BMI1 proto-oncogene, polycomb ring finger)
- BNIP3L (BCL2 interacting protein 3 like)
- C6orf62 (chromosome 6 open reading frame 62)
- CBFB (core-binding factor subunit beta)
- CD47 (CD47 molecule)
- CFB (complement factor B)
- CHPT1 (choline phosphotransferase 1)
- CSGALNACT1 (chondroitin sulfate N-acetylgalactosaminyltransferase 1)
- CTTN (cortactin)
- CXCL12 (C-X-C motif chemokine ligand 12)
- DEFB1 (defensin beta 1)
- DHRS2 (dehydrogenase/reductase 2)
- E2F2 (E2F transcription factor 2)
- EIF4B (eukaryotic translation initiation factor 4B)
- FKBP1A (FKBP prolyl isomerase 1A)
- G0S2 (G0/G1 switch 2)
- HDGFL3 (HDGF like 3)
- HMG20B (high mobility group 20B)
- HOXC6 (homeobox C6)
- IL6ST (interleukin 6 cytokine family signal transducer)
- KLK11 (kallikrein related peptidase 11)
- KRT14 (keratin 14)
- KRT16 (keratin 16)
- KRT17 (keratin 17)
- KRT6A (keratin 6A)
- KRT6B (keratin 6B)
- LY75 (lymphocyte antigen 75)
- MFSD12 (major facilitator superfamily domain containing 12)
- MRPS30 (mitochondrial ribosomal protein S30)
- NCK2 (NCK adaptor protein 2)
- NEFL (neurofilament light chain)
- NKTR (natural killer cell triggering receptor)
- NPY1R (neuropeptide Y receptor Y1)
- NR2F2 (nuclear receptor subfamily 2 group F member 2)
- NRIP1 (nuclear receptor interacting protein 1)
- NRIP3 (nuclear receptor interacting protein 3)
- OAT (ornithine aminotransferase)
- PHLDA1 (pleckstrin homology like domain family A member 1)
- POLG2 (DNA polymerase gamma 2, accessory subunit)
- PTGES (prostaglandin E synthase)
- REEP5 (receptor accessory protein 5)
- RETREG1 (reticulophagy regulator 1)
- RNF167 (ring finger protein 167)
- SCML1 (Scm polycomb group protein like 1)
- SF1 (splicing factor 1)
- SIAH2 (siah E3 ubiquitin protein ligase 2)
- SLC1A4 (solute carrier family 1 member 4)
- SLC25A36 (solute carrier family 25 member 36)
- SNAI2 (snail family transcriptional repressor 2)
- SRSF11 (serine and arginine rich splicing factor 11)
- TCIM (transcriptional and immune response regulator)
- TMEM45A (transmembrane protein 45A)
- TNFRSF10B (TNF receptor superfamily member 10b)
- UBE3C (ubiquitin protein ligase E3C)
- UFM1 (ubiquitin fold modifier 1)
- UGCG (UDP-glucose ceramide glucosyltransferase)
- XPO7 (exportin 7)
- YME1L1 (YME1 like 1 ATPase)
